Organism: Mus musculus
Source: Enrichr library Gene Perturbations from GEO
Set type: genes differentially expressed after knockdown, knockout, mutation or overexpression of the named gene
Resource: http://www.ncbi.nlm.nih.gov/geo/

Up-regulated or higher (143):
Twf2 C130073F10Rik Tle4 AF357355 Nipal4 Nxf7 Pls1 Zfp652 Ca4 Alox5 Rab25 Adam19 Snord116 Zfp365 Mir379 Mir433 Wdr35 Dppa4 Ap1m2 Tfec Zfp986 Rfx6 Ccnb1ip1 Fndc10 Rnf39
Pierce1 Mir380 Eng Klb Zfp1000 Kirrel2 Sack1h Mir679 Mir543 Sntb2 Dnmt3l Lef1 Gpx2 Crlf1 Kbtbd11 Ddit4l Upp1 4930429B21Rik Bnip3 Dppa2 Gm17449 Ugt8a Mir377 Gtsf1l Mir382
Rex2 Eid2b 2610318N02Rik Cdc42bpg Zfp125 Zfp997 Rpl39l Rian Cd34 Lama1 Cdcp1 C77370 Gm128 Mir487b Fgf4 Mir134 Mir341 Pidd1 Slc23a1 Ifitm3 Gpa33 Epas1 Mir668 1700072H12Rik BC049692
Jam2 Kbtbd6 Fgf15 Septin1 Mir665 Mir323 Mir300 Platr8 Mctp2 Tmem229a Kank3 Mir485 Vmn2r85 Neurod1 Syt11 Gpr75 Mir410 Hsd17b14 Irak3 Zfp936 Mir329 Snord115 G730007D18Rik Arap2 Zfp998
A830018L16Rik Pml Atp11b Meg3 Slc4a11 Dcaf4 Mir19b-1 Gata4 Pla2g10 Pdgfra Tcf15 Zfp979 Mir92-1 Etl4 Gata6 Fv1 Cyp2b23 Sdc4 Rarg Tmem238 Aqp8 Zfp268 Zfp980 Klf9 Ceacam1
Ndufb11b Cbr3 Aplp1 Zfp975 Dppa5a Prdm5 Abcb1b Gab1 Mdm2 Tfpi Zfp985 Tdrd12 Cubn Zfp600 Zfp459 Zfp640 Mir200b Srgn

Down-regulated or lower (457):
0610030E20Rik, 6330590E21Rik, A4galt, Aak1, Abitram, Acsl3, Acta1, Acta2, Actc1, Adamts1, Adamts6, Adgrg2, Aff2, Agpat3, AI314180, Akr1c18, Aldh3a2, Alox15, Antxr2, Anxa2, Anxa5, Ap1s2, Arhgap6, Arhgdib, Arrb1,
Atf3, Atp1b2, Atp2b4, Atxn1, AU018091, Axin2, Axl, Baiap2l1, BC022960, BC023829, Bclaf3, Bmp4, Bola3, C330024D21Rik, Cacna1a, Calb2, Cald1, Capg, Capn6, Casp8, Catsperg1, Catsperg2, Cav1, Cbx4, Ccdc174,
Ccn1, Ccnd2, Ccnyl1, Cd274, Cd55, Cd59a, Cdc42ep4, Cdk18, Cdkl5, Chst1, Chst15, Cited1, Clcn5, Clu, Cnksr2, Cnn1, Colec12, Copg1, Cpe, Cpm, Crabp2, Creg1, Crygd, Csdc2, Csrp1,
Cth, Ctnnal1, Ctps2, Cxcl10, Cxcl11, Cpn1, Cyp1a1, Cyp7b1, D130062J21Rik, Ddx3y, Dguok, Dner, Dock11, Dpysl2, Drc8, Dusp10, Dusp11, Dysf, Edn1, Eefsec, Efemp1, Egr1, Egr2, Eif1ad6, Eif1ad7,
Eif1ax, Elmo1, Elp1, Eno3, Enpp2, Epb41l5, Ephx2, Ephx3, Erap1, Exoc6b, Eya1, F5, Fabp7, Fancb, Fetub, Fgf18, Fgf8, Fhod1, Fktn, Flnc, Flt1, Fos, Fosb, Fras1, Frzb,
Fst, Fstl1, Fzd2, Gabra3, Gadd45b, Galnt1, Galnt7, Gbp2, Gbp2b, Gbp3, Gbp7, Gfpt1, Ghr, Gli2, Glrx, Gm9927, Gpc3, Gpc4, Gpm6b, Gprc5b, Gprc5c, Gpt2, Greb1l, Gria3, Gsap,
Gulp1, H19, H2-K1, H2-L, H2-Q5, H2-T22, H60b, Has2, Hck, Herc6, Hes1, Hey1, Hk2, Hormad2, Hs6st2, Hsd17b7, Hsdl2, Hspb8, Htra2, Idh1, Ier5, Ifi35, Ifih1, Igf2bp2, Igfbp2,
Igfbp3, Igfbp4, Igsf10, Il15ra, Il17rd, Il33, Irf2, Irgm1, Irgm2, Irs1, Itgb5, Itm2c, Itpkb, Kcnj3, Kcnmb1, Kctd12b, Kit, Klf4, Klhl4, Klk1b22, Krt18, Krt19, Kynu, Lactb2, Ldhb,
Lefty1, Lefty2, Lhpp, Lix1, Lix1l, Lman2l, Lpar1, Lpar4, Lpl, Lsm3, Ly6a, Ly6c1, Ly96, Lyplal1, Mab21l2, Macroh2a1, Mageb16-ps1, Magi1, Magohb, Maml3, Man2a1, Man2b2, Map7d2, Mapkapk2, Mbtps2,
Mcc, Mid1, Mir302a, Mir302b, Mir302c, Mir302d, Mir367, Mir467b, Mir467d, Mir669a-2, Mir675, Mir717, Mixl1, Mmd, Mob1a, Mospd2, Mrpl19, Mrtfb, Ms4a4d, Msantd4, Mup20, Mup6, Myl9, Nanog, Nfatc4,
Nhsl1, Nlrp9b, Nnat, Notch3, Nox4, Npas4, Tec, Nrarp, Nrep, Nrp2, Nsdhl, Nt5e, Nuak1, Nuak2, Nup62cl, Nxf3, Nynrin, Oas1a, Oasl2, Oat, Opn3, Id3, Osgepl1, Pakap, Palld,
Parp14, Parva, Pbx1, Pcdh18, Pcdh7, Pcsk1, Pcyox1, Pde10a, Pde1b, Pdgfc, Pdha1, Pdlim3, Pdpn, Pea15a, Phex, Phka2, Phxr4, Pid1, Piezo2, Piga, Pim2, Pitx2, Pkdcc, Pkia, Pknox2,
Pla2g7, Plagl1, Plat, Plekhb2, Ppp2r2c, Ppp4r4, Prkd2, Prnd, Prox1, Prps2, Prr5l, Prtg, Psmb10, Psmb8, Ptch1, Ptgr1, Ptgs2, Ptprm, Pwwp3b, Pxdc1, Pmp22, Pycr2, Rab11fip1, Rab11fip5, Ralgps2,
Rasgrp3, Rbbp7, Rbsn, Rcn2, Rdh10, Rel, Rerg, Rgs17, Rmnd5a, Rnf103, Rnf122, Rnf17, Rnf213, Rps6ka3, Rragd, Rtl8a, Rtl8c, Rtp4, Sccpdh, Scml2, Selenop, Sema4c, Septin4, Serinc2, Serpinb9,
Serpinb9b, Serpine1, Serpinh1, Sfmbt2, Sfrp1, Sp5, Sgk3, Sh3bp4, Sh3kbp1, Shisa3, Shisa6, Slc16a10, Slc16a2, Slc18b1, Slc2a3, Slc35g2, Slc38a4, Slc39a8, Slc40a1, Slc44a1, Slc4a5, Slc6a6, Slco4c1, Slco5a1, Slit3,
Sms, Smyd5, Snrnp27, Snx6, Soat1, Sohlh2, Sox9, Sprr2a1, Sprr2a2, Spsb1, St3gal5, St6gal1, Stambp, Stat4, Steap3, Sulf1, Susd4, Syap1, T, Taf7l, Tagln, Tapbp, Tceal1, Tcf7l1, Tcim,
Tcp11x2, Tdrd5, Tenm3, Tet3, Tex11, Tfcp2l1, Tgfb1, Tgfb2, Tgfbi, Thsd7a, Tia1, Timcc, Timp3, Tle3, Tlr3, Tmbim1, Tmem176a, Tmem176b, Tmem245, Tmem43, Tmem63a, Tmsb10, Tnfrsf19, Tnnc1, Tor1aip2,
Tor3a, Tpra1, Tram2, Trim12c, Trim30a, Trim5, Trim67, Tspan6, Tuft1, Ube2h, Ucma, Ufsp2, Ugcg, Unc5b, Usp18, Usp26, Utrn, Uty, Vamp8, Vldlr, Wls, Wnt3, Wnt8a, Xpr1, Zc3hav1,
Zeb2, Zfhx4, Zfp36l3, Zfp618, Zfp677, Zfpm2, Zscan4b

Set: Mkl2 KO mouse GSE38316 sample 1761
Study: GSE38316
